Gene list: CPC014 A375 6H-BRD-K07061353-10.0
Species: Homo sapiens
Database: Enrichr library LINCS L1000 Chem Pert
Set type: genes differentially expressed after treatment with a drug or compound
Resource: https://clue.io/

Up-regulated or higher (45):
PYGL, MBNL1, ITSN1, AKAP13, EML3, BSPRY, ZXDB, IGFBP1, HNRNPH2, CENPN, ZWINT, BGN, NRG1, CCDC25, HHLA1, DICER1, ZXDC, PHGDH, CENPC, DVL1, UBR7, HFE, CEP135, NREP, DTL,
PTK2B, HEATR1, GNA11, NAV2, PLSCR1, RAB5A, ZWILCH, ZNF586, RECK, PLEKHH3, ITGB2, ABI2, HSP90B1, NTRK2, NPY, IL16, PAGR1, LMF2, ATP5MG, ABHD2

Down-regulated or lower (46):
- ABCA5 (ATP binding cassette subfamily A member 5)
- ABCA6 (ATP binding cassette subfamily A member 6)
- AICDA (activation induced cytidine deaminase)
- AKR1C1 (aldo-keto reductase family 1 member C1)
- AMDHD2 (amidohydrolase domain containing 2)
- APPBP2 (amyloid beta precursor protein binding protein 2)
- ATXN2L (ataxin 2 like)
- BCAT1 (branched chain amino acid transaminase 1)
- BLNK (B cell linker)
- BLOC1S1 (biogenesis of lysosomal organelles complex 1 subunit 1)
- C2 (complement C2)
- CA14 (carbonic anhydrase 14)
- CALD1 (caldesmon 1)
- CALU (calumenin)
- CARMIL1 (capping protein regulator and myosin 1 linker 1)
- CD68 (CD68 molecule)
- CD69 (CD69 molecule)
- CENPS (centromere protein S)
- CIB2 (calcium and integrin binding family member 2)
- CLN8 (CLN8 transmembrane ER and ERGIC protein)
- COPZ1 (coat protein complex I subunit zeta 1)
- DCHS2 (dachsous cadherin-related 2)
- DCLK1 (doublecortin like kinase 1)
- DLAT (dihydrolipoamide S-acetyltransferase)
- DLEC1 (DLEC1 cilia and flagella associated protein)
- DPM3 (dolichyl-phosphate mannosyltransferase subunit 3, regulatory)
- DPT (dermatopontin)
- DPYSL4 (dihydropyrimidinase like 4)
- FUBP1 (far upstream element binding protein 1)
- GP2 (glycoprotein 2)
- GRIP2 (glutamate receptor interacting protein 2)
- HCN2 (hyperpolarization activated cyclic nucleotide gated potassium and sodium channel 2)
- HESX1 (HESX homeobox 1)
- ITFG2 (integrin alpha FG-GAP repeat containing 2)
- ITGA2B (integrin subunit alpha 2b)
- NPRL3 (NPR3 like, GATOR1 complex subunit)
- PRKCI (protein kinase C iota)
- PTPN1 (protein tyrosine phosphatase non-receptor type 1)
- PTPRO (protein tyrosine phosphatase receptor type O)
- RAI14 (retinoic acid induced 14)
- RPL23AP7 (ribosomal protein L23a pseudogene 7)
- RRN3 (RNA polymerase I transcription factor RRN3)
- SOS2 (SOS Ras/Rho guanine nucleotide exchange factor 2)
- TLE1 (TLE family member 1, transcriptional corepressor)
- UBE3C (ubiquitin protein ligase E3C)
- ZNF862 (zinc finger protein 862)
